BA-24-BX40_10uM
Homo sapiens, Harmonizome dataset NIBR DRUG-seq U2OS MoA Box Gene Expression Profiles

Dose=10uM, 2-(2-Imino-4,5,6,7-tetrahydro-1,3-benzothiazol-3-yl)-1-(4-methylphenyl)ethanone targeting ATAD5 (Novartis, 4817)

Link: https://pubchem.ncbi.nlm.nih.gov/compound/4817
Set type: drug perturbation
Association: gene-drug perturbation associations by differential expression of gene following drug perturbation
Measurement: gene expression by RNA-seq

Increased expression (20):
KISS1, RPL18A, MT2A, ATP6V0B, TIMP1, ID3, RPLP2, TGM2, SAA2, RPL31, C19orf33, RPL28, RPL37, HMGA1, RPS15, FAU, SSR4, RPS29, RPS21, RPS14

Decreased expression (5):
- TMSB4X (thymosin beta 4 X-linked)
- S100A10 (S100 calcium binding protein A10)
- TPM1 (tropomyosin 1)
- FSCN1 (fascin actin-bundling protein 1)
- COL1A1 (collagen type I alpha 1 chain)
